Gene set: MBIP
Species: Homo sapiens
Database: Harmonizome dataset CM4AI KOLF21J CRISPRi Gene Perturbation Atlas
Description: MAP3K12 binding inhibitory protein 1.  (NCBI Entrez Gene Database, 51562)
Set type: gene perturbation
Association: gene-gene perturbation associations by differential expression of gene A following perturbation of gene B
Measurement: gene expression by RNA-seq

Increased expression (233):
ANGPTL5, ATP1A4, VAV1, KLLN, DEFB106B, FAM43B, LDB3, CNTF, OPRK1, RASGRF1, CD200R1L, RASAL3, HTR3E, APOC4, PRDM7, NIPSNAP3B, SPMAP2L, THSD8, EXOC1L, LY6S-AS1, ADAMTSL4-AS2, MAP3K4-AS1, LINC02560, CASQ2, LGR6,
FBLN7, JAML, MAP3K7CL, CD160, TRIM15, GJA3, LY86, CD209, PRICKLE4, PLIN4, DUXB, OR52H1, SLC5A7, IZUMO3, SPAM1, SLC26A4, PDYN, PCDHB6, LYZL6, UBE2U, ABCG5, NOTUM, TNFRSF4, B3GALT2, PTGER1,
PTGER4, MUCL3, PECAM1, TUBB1, SLC35G5, OSGIN1, UPB1, DDN, OR10A6, PERM1, PTH2, GFAP, PCDH8, PIGR, CIMIP2A, CBLN3, SPEM1, RHCG, STMN4, FMO3, FMOD, C1QTNF9B, NEURL3, IFIT1B, YIPF7,
GBP3, LITAFD, CIMAP1B, C20orf204, MYMK, NFILZ, H3-5, PNMA8B, ALDOB, GBP2, OR1C1, BDKRB2, OR51B5, ERVFRD-1, PRB2, FOXD1, ATP13A5, OR2A7, LOC390937, ISM2, FPR3, SH3TC2, GJD2, DOK2, MOV10L1,
PXDC1, WNT9B, NPIPB8, TAS1R1, SAMD11, ADIG, ATP2B3, PDILT, CALHM1, CMTM2, TEKT1, NRIP2, FCN3, FOSB, TMIGD3, PRR15L, P2RX6, TMEM204, FBXO47, ACKR1, ACKR2, LRRC15, CARD6, MAEL, POU3F2,
UTS2R, DES, ALOXE3, GML, CYP2A6, DGCR8, GCOM1, AQP7, KLHL6, RBFOX1, CDH19, MRGPRE, CLIC3, CDH10, SLA2, POU2AF1, C22orf42, GNA15, MUC15, PCDHGB5, COL22A1, TRPM8, NAT2, FAM151A, RIPK3,
WNT6, SLC10A6, SMPD1, PRR27, SRD5A2, ZAP70, MPL, HOXA10, MZB1, S100A1, SOWAHB, SEZ6L, PHOX2A, GPT, NPR3, CD34, MESP1, LSMEM1, AMH, PTPN7, PSMA8, DLX2, SLC6A20, TGM1, BCL2L15,
TGM3, PRG2, PSG3, APOA5, ASCL2, NLRP3, BANF2, TEX38, FLI1, C2orf15, SCAF11, CCDC152, NFS1, FGF22, OR4D1, NCBP2, NDUFB5, GPR108, FMO1, ABITRAM, CGN, G6PD, TMEM138, HARS1, SNURF,
AGT, CCDC90B, COXFA4, MRGPRF, HCRTR1, ANKRD22, PABIR3, LRRFIP2, LOC124902436, SLC75A1, RPL13A, CLTB, NDUFS5, WDR83, CDC42EP2, USP51, ZBTB12, ETV5, BRI3, PDIA6, KREMEN1, THAP12, CNGA4, ELOB, CFAP58,
HCN2, CAMK1D, COL15A1, PROX1, CBFA2T3, SNAP91, KLHL14, SIX5

Decreased expression (94):
- H2BC10 (H2B clustered histone 10)
- SERPINI2 (serpin family I member 2)
- UAP1L1 (UDP-N-acetylglucosamine pyrophosphorylase 1 like 1)
- CHCT1 (CHD1 helical C-terminal domain containing 1)
- LRMDA (leucine rich melanocyte differentiation associated)
- PIGZ (phosphatidylinositol glycan anchor biosynthesis class Z (Gwada blood group))
- SV2B (synaptic vesicle glycoprotein 2B)
- NUP98 (nucleoporin 98 and 96 precursor)
- LRRIQ3 (leucine rich repeats and IQ motif containing 3)
- COL7A1 (collagen type VII alpha 1 chain)
- ZNF763 (zinc finger protein 763)
- APOL6 (apolipoprotein L6)
- KIF19 (kinesin family member 19)
- SHBG (sex hormone binding globulin)
- UPF3A (UPF3A regulator of nonsense mediated mRNA decay)
- DPPA3 (developmental pluripotency associated 3)
- NPB (neuropeptide B)
- ZSWIM5 (zinc finger SWIM-type containing 5)
- LDHAL6A (lactate dehydrogenase A like 6A)
- AKNAD1 (AKNA domain containing 1)
- ZNF750 (zinc finger protein 750)
- FCRLB (Fc receptor like B)
- ZCRB1 (zinc finger CCHC-type and RNA binding motif containing 1)
- WDR64 (WD repeat domain 64)
- SACK1A (scaffolding CK1 anchoring protein A)
- GPR37L1 (G protein-coupled receptor 37 like 1)
- NTF4 (neurotrophin 4)
- ADPRH (ADP-ribosylarginine hydrolase)
- MYOCOS (myocilin opposite strand)
- SPMIP3 (sperm microtubule inner protein 3)
- BTBD10 (BTB domain containing 10)
- SLC2A12 (solute carrier family 2 member 12)
- PHACTR4 (phosphatase and actin regulator 4)
- ADIPOR2 (adiponectin receptor 2)
- JOSD2 (Josephin domain containing 2)
- STX5 (syntaxin 5)
- TCOF1 (treacle ribosome biogenesis factor 1)
- SDCBP (syndecan binding protein)
- STK39 (serine/threonine kinase 39)
- ZNF92 (zinc finger protein 92)
- SAP25 (Sin3A associated protein 25)
- ANG (angiogenin)
- ARHGEF9 (Cdc42 guanine nucleotide exchange factor 9)
- STAB2 (stabilin 2)
- JPH2 (junctophilin 2)
- NFIA (nuclear factor I A)
- KXD1 (KxDL motif containing 1)
- SLC27A6 (solute carrier family 27 member 6)
- CNOT6L (CCR4-NOT transcription complex subunit 6 like)
- EPOR (erythropoietin receptor)
- SCYL1 (SCY1 like pseudokinase 1)
- H4C2 (H4 clustered histone 2)
- CHRNA4 (cholinergic receptor nicotinic alpha 4 subunit)
- NOTCH2 (notch receptor 2)
- MOSPD2 (motile sperm domain containing 2)
- TMEM268 (transmembrane protein 268)
- EFEMP2 (EGF-like fibulin extracellular matrix protein 2)
- PCDHB3 (protocadherin beta 3)
- ASTN1 (astrotactin 1)
- SYVN1 (synoviolin 1)
- NEXN (nexilin F-actin binding protein)
- BAMBI (BMP and activin membrane bound inhibitor)
- RSPH14 (radial spoke head 14 homolog)
- RASD2 (RASD family member 2)
- SLC25A17 (solute carrier family 25 member 17)
- CCDC32 (coiled-coil domain containing 32)
- ADAMTS12 (ADAM metallopeptidase with thrombospondin type 1 motif 12)
- ALPL (alkaline phosphatase, biomineralization associated)
- RAB8B (RAB8B, member RAS oncogene family)
- PGAM2 (phosphoglycerate mutase 2)
- EOLA1 (endothelium and lymphocyte associated ASCH domain 1)
- DDX60L (DExD/H-box 60 like)
- ZSCAN20 (zinc finger and SCAN domain containing 20)
- CATSPERD (catsper channel auxiliary subunit delta)
- MAP6 (microtubule associated protein 6)
- LYPD1 (LY6/PLAUR domain containing 1)
- NAA35 (N-alpha-acetyltransferase 35, NatC auxiliary subunit)
- CTC1 (CST telomere replication complex component 1)
- TYMP (thymidine phosphorylase)
- ABHD17B (abhydrolase domain containing 17B, depalmitoylase)
- RPS7 (ribosomal protein S7)
- PCNX3 (pecanex 3)
- NSUN4 (NOP2/Sun RNA methyltransferase 4)
- HSPA12A (heat shock protein family A (Hsp70) member 12A)
- WDR77 (WD repeat domain 77)
- KIF21A (kinesin family member 21A)
- PEX5L (peroxisomal biogenesis factor 5 like)
- NSMCE3 (NSE3 component of SMC5/6 complex)
- LMO3 (LIM domain only 3)
- NANOGP8 (Nanog homeobox retrogene P8)
- TCL1B (TCL1 family AKT coactivator B)
- RNF43 (ring finger protein 43)
- MTFR2 (mitochondrial fission regulator 2)
- PLPPR3 (phospholipid phosphatase related 3)
